CPC020 MCF7 24H-BRD-K55473186-10.0
Homo sapiens, Enrichr library LINCS L1000 Chem Pert

Set type: genes differentially expressed after treatment with a drug or compound
Resource: https://clue.io/

Up-regulated or higher (22):
- NRTN (neurturin)
- NCR3 (natural cytotoxicity triggering receptor 3)
- ALDH7A1 (aldehyde dehydrogenase 7 family member A1)
- LHCGR (luteinizing hormone/choriogonadotropin receptor)
- KCNK15 (potassium two pore domain channel subfamily K member 15)
- MAP2K2 (mitogen-activated protein kinase kinase 2)
- CACNA1G (calcium voltage-gated channel subunit alpha1 G)
- NRXN2 (neurexin 2)
- PREPL (prolyl endopeptidase like)
- KCND3 (potassium voltage-gated channel subfamily D member 3)
- CNOT3 (CCR4-NOT transcription complex subunit 3)
- CAPN10 (calpain 10)
- CAPRIN1 (cell cycle associated protein 1)
- TM9SF1 (transmembrane 9 superfamily member 1)
- MTMR7 (myotubularin related protein 7)
- MEIS3P1 (Meis homeobox 3 pseudogene 1)
- BCR (BCR activator of RhoGEF and GTPase)
- ABI2 (abl interactor 2)
- NBR1 (NBR1 autophagy cargo receptor)
- NPR2 (natriuretic peptide receptor 2)
- PARD3 (par-3 family cell polarity regulator)
- IL22RA1 (interleukin 22 receptor subunit alpha 1)

Down-regulated or lower (3):
CD40, FAM13A, HLTF
